Organism: Homo sapiens
Source: Harmonizome dataset LINCS L1000 CMAP CRISPR Knockout Consensus Signatures
Set type: gene perturbation
Association: gene-gene associations by differential expression of gene A following perturbation of gene B
Measurement: gene expression by L1000 assay

Increased expression (249):
USP7 MAP7 FASN FGFR3 SLC38A1 FOXF1 NETO2 CCL19 MTCL1 GOLGA8A NBPF10 SFTPB PHACTR2 TBL1X CDKN2A LPCAT1 TFF3 SLC6A8 CST3 CLU ADCY1 EIF4G1 TOB1 AUTS2 ID1
SLC39A6 CASP2 PAX5 PRKCZ SLC37A4 CGA CXCL9 TMT1A BLNK KRT18 DDR2 FZD2 GTSE1 HELLS EXPH5 IL7R HNRNPA3 BRD2 SFTPC SLIT2 H2AX LMNB1 HMGB3 HNRNPA0 NOTCH2NLA
MYBL1 NEAT1 KIF20A SRRM2 CIT TMEM259 TOP2B NUCKS1 PLXNB1 SLC3A1 GPSM2 CBX6 TPSAB1 CYP2B6 DEGS1 CSK UBE2S SDC2 TBC1D16 PAXIP1 CRLF1 TMEM158 ZNF12 PCP4 MYO5C
CCNF CCNL2 SLC35D1 HNRNPA2B1 RABEP2 SYNGR3 MAN1A2 CUX1 STK39 GRK2 AGRN SPOCK1 TIMELESS SLC26A2 PRRC2B DNM1 MGAT4B DNMT1 MBD1 PLCB3 CHKB PTCH1 AKR7A2 KMT2A CTSZ
DGKZ CD320 DVL1 MBOAT7 TOP2A PKM DDAH1 HNRNPR DHFR ELAC2 ADARB1 KANK1 PLXNA1 TATDN2 SCRIB BCLAF1 OLFM1 PRR11 KRT20 FOXF2 EPHB2 FOXM1 RABL6 MAP3K5 CTBP1
HIP1 FRY PAFAH1B1 FKBP5 MAZ NDRG1 INTS1 LSS ENTPD4 CBS KIF5B ADCY9 PRRC2A NR2F1 AGPAT5 KIF14 CPSF1 SLC75A1 HOXC6 DGCR8 DDX11 USP48 UCKL1 HNRNPD CPE
PDE10A MTMR1 PPP1R3C GNA11 LMNB2 TPI1 NUP210 MDC1 CDC7 SFTPD HNRNPA1 PTK2 TPBG PPL SEMA3F TNKS ANKRD11 SYNE2 TRIM28 SCAF11 LRP5 KIF11 ABCA2 ICMT CA12
CELSR1 KRAS ABCB6 APMAP TYMS MYH11 LUC7L3 CACNA2D2 EIF3B E2F2 EML3 RHOBTB3 CEBPA POLD1 IMPA2 ZNF160 OSBPL10 SETD6 DEK AKT1 HNRNPM NAA15 TACC3 STEAP3 MOK
ENPP2 ABCA3 ADAMDEC1 DGS2 ESRP2 CLSTN1 BCL7A HOXC10 ZNF721 FEN1 TLE2 CHD4 MPRIP DAZAP1 SLC4A2 CROCCP2 NFKBIE LTBP2 UBE4B SRRT CD81 EPN2 SLC7A5 COL4A3 ELANE
REV1 TLN1 CTBP2 SUZ12 HIRA TGFB1 HERC2 EMP2 VARS1 TARDBP SMARCC2 CERK NOTCH2 ZNF580 RHOT2 HAUS2 ABHD2 SMARCD2 FBXW12 FBXW2 SRSF4 TSPAN5 HMG20B GPAA1

Decreased expression (250):
IFI27, TNFSF10, CASP10, ATF3, IFIT1, CXCL8, IFI44, GAPDH, SLPI, LCN2, IFI44L, LPAR6, SAT1, LTF, IFIT3, MX1, ANXA1, IFI6, RSAD2, ARID4A, LY96, PLIN2, ICAM2, TM4SF1, IFITM1,
SERPINB2, H2AC6, MT1G, MYO1C, STEAP1, OAS2, UCHL1, CFI, MT1F, CLEC2B, MT1E, DEFB1, DAPK1, CXCL5, ACTA2, HERC5, BEX4, RTP4, PITX3, S100A7, PEG3, ISG15, RELB, CRYAB, F2RL1,
MYBPC1, THBS2, GABRP, AZGP1, CTSS, DUSP5, HSPA2, ARMCX1, KLK5, OAS1, S100A9, EVI2A, MAL, DDIT3, IL1RN, DKK1, RCBTB2, DEPP1, IFIT2, IFIH1, OPTN, TSPAN8, SELL, OLFML3, MMP7,
KRT14, KLK10, OAT, MX2, LXN, FOSL2, MT1H, MUC5AC, HBB, COX7A1, RGS4, RALB, DCN, FN1, DLK1, MT1HL1, HERC6, PLP1, ECM2, IRF1, RRAGD, CD74, LAMC2, BAMBI, MAFF,
RNF144A, PI3, LGALS3BP, MT1X, UBE2L6, SRPX, ARHGEF3, GPR65, PPA1, CCL20, GPX7, PSMB9, IFIT5, ASS1, TMEM140, ADAMTS5, MXRA5, SELENOW, ISG20, ENPP4, CLDN10, GLOD4, OASL, RARRES1, PMAIP1,
ABCA8, EGFL6, SP110, KYNU, SH3GLB1, PLAAT4, FXYD3, PHF11, KRT7, CEACAM1, C1orf54, FXYD5, ID4, TRIM22, SAR1B, IL15, GIMAP6, ADPRM, SP100, SERPINA5, LSP1, GPRC5B, PHLDA1, CFB, SAMD9,
H1-2, CD55, FAR2, SLC2A10, CYTIP, TNFSF4, KLK6, CASP7, ANXA3, INHBA, NID2, TMEM135, NIBAN1, DHRS9, SSPN, DNAJB9, DRC9, CD93, VCAN, MT1M, BIRC3, NAMPT, IFI16, PDE4B, PLK2,
HDAC9, CD53, LUM, C1orf115, CASP1, RPS27L, EMP1, LMCD1, CD86, CREM, PDZK1IP1, ADD3, CD300A, ZDHHC6, CSTA, DNAJB1, DYRK4, STK38L, EGR2, RIPK2, KIFAP3, GBP1, KLF2, ALDH3B1, ATP6V0E1,
PELI2, BCL2A1, KRT5, S100A12, TUBB2A, TCEAL2, CDH3, MIA, SST, LMO2, RIN3, SOX9, DOK5, CCK, EGR3, ARHGAP15, HSPA6, LGALS3, IL2RG, GTF2B, GALNT3, THBS1, GALNT6, PADI2, CEP15,
ABLIM1, GIMAP4, SLN, LYPD1, KLK8, IFI35, S100A8, PLXNC1, ITGA4, XIC, CXCL10, HLA-DRB1, ATP5F1C, FEZ1, ALDH1A3, NCF2, GMFG, IL32, GALC, ITGAM, FABP7, MYRF, CDKN1A, ATP6V1E1, RGS10

Gene list: TLR3
toll-like receptor 3. The protein encoded by this gene is a member of the Toll-like receptor (TLR) family which plays a fundamental role in pathogen recognition and activation of innate immunity. TLRs are highly conserved from Drosophila to humans and share structural and functional similarities. They recognize pathogen-associated molecular patterns (PAMPs) that are expressed on infectious agents, and mediate the production of cytokines necessary for the development of effective immunity. The various TLRs exhibit different patterns of expression. This receptor is most abundantly expressed in placenta and pancreas, and is restricted to the dendritic subpopulation of the leukocytes. It recognizes dsRNA associated with viral infection, and induces the activation of NF-kappaB and the production of type I interferons. It may thus play a role in host defense against viruses. Use of alternative polyadenylation sites to generate different length transcripts has been noted for this gene. [provided by RefSeq, Jul 2008] (NCBI Entrez Gene Database, 7098)
Link: https://ncbi.nlm.nih.gov/gene/7098
